Gene list: FGFR3 KD human GSE41035 sample 1020
Species: Homo sapiens
Database: Enrichr library Gene Perturbations from GEO
Study: GSE41035
Set type: genes differentially expressed after knockdown, knockout, mutation or overexpression of the named gene
Resource: http://www.ncbi.nlm.nih.gov/geo/

Up-regulated or higher (304):
SLC2A6 CEACAM6 ART3 CXCL11 LOC729680 INTS2 IFI27 STIP1 KPTN CLEC2B SEC11C DDX21 SH3PXD2A-AS1 ME1 DHCR7 FDFT1 RRP15 CMSS1 SDR16C5 PSMC4 MID1IP1 SLC35F2 FAM131B GTF2F2 MIR622
PADI3 TUBBP5 RPL7AP9 C16orf54 FEZ1 HMGCR RPE NFE2L3 LOC100131262 MICAL2 SPAG1 GJB2 SLCO4A1 LRP8 STARD4 ZIC2 PGM5P1 TLR4 SDHAF3 INHBA SPINK4 GCH1 DNAJC10 LOC100506235 ACSS2
SEMA3G AIM2 LIPG FGFBP1 PTS GJA1 ITGA2 RUVBL1 GPAT3 PNP MED24 ANP32CP LOC100130938 S100A2 FADS1 LOC100506935 NDUFAF4 NSDHL FOSL1 ABCG2 TPRG1 TFPI ACOT7 ODC1 SNRPD1
AGPAT5 TIPIN LYSMD2 AOC1 LINC02901 SNHG9 SLC7A11 C6orf141 RGS2 G6PD UTP18 GJD4 RASSF3 ZNF808 DMBT1 LINC01350 SLC25A13 CXCR2 ACAT2 ATAD3A APOO DCP1B IGFL1 NOP2 POLB
NME1 LOC100505478 FDPS PPIF CTPS1 MAMDC2 NT5E KRT5 LMNB2 H2AC18 EBNA1BP2 NID1 MUC2 CLCN4 FFAR4 ACTA1 MVD PHLDA1 S100A8 CDC6 TMEM47 NUP93 SHISA2 COTL1 NOXO1
CTNNAL1 MSMO1 FAR2 TIMM8A ZNF365 PRR7 LOC101927746 ANXA10 SLC27A2 SYNC ARRDC4 MYH3 CFAP107 VMP1 CHUK RANBP1 ELOVL6 GAFA3 KRT80 APOBEC3G EP300-AS1 CCNYL1 GPT2 SOX9 PATE1
ACLY PCDH7 ABCE1 AVEN TRMT6 ASB12 FRK PIWIL1 CAPN8 IDI1 PFAS DHRS9 GMFG FAM185A CTXN1 TACC3 ACTR3C NETO2 ITPRID2 TNFSF9 UCHL3 INSIG1 CYP4F11 DEPDC1B LOXL1
PLA2G4A F2R DUSP6 C1QBP POLE2 PUS7 ALDOAP2 TFPI2 EVI2B CFAP263 MAFF FABP4 MMP1 SLC6A14 EPHX4 COL4A2 COL4A1 MMP10 DDAH1 CTHRC1 HACD1 SDSL SLC20A1 SMCR5 ORC1
PSMD14 PCSK9 LYAR ZNF792 TFRC GART CA2 NDUFS6 GTF2H2 ATP5MC1 CA9 TSPAN12 RET CHAC2 GOT1 RNASE7 TOX2 IPO4 LOC101927967 CCRL2 LIF SLC45A3 PYCR2 IL1RAP SULF2
NCBP1 NKX6-1 ACSL3 LINC01209 OR7E14P PPIL1 PKM TFF1 F2RL1 PAK1IP1 PLAT LOC100510009 DLAT LOC100289610 TMA16 ANKRD22 ALDOC TNIK CRY1 SACS GPCPD1 WT1 CHCHD3 SPTSSB FH
SNORA71B GJB6 HMGCS1 LDHA BOP1 GCLM LAD1 PIGW SQLE KLRC3 RRS1 YBX1P2 ADORA2B COL16A1 NDN CYP51A1 SOX7 B9D1 SLC1A6 CYP11A1 SLC25A32 FASN S100A9 ICMT-DT PKIA
HEATR3 CYB5B HSPH1 EEF1E1 LOC100507375 FJX1 RPGR TFF2 ANXA5 LSS SNRPF PDK1 IPO5 CDH5 MMP12 FSCN1 ETV4 IL40 RBBP8 LOC101928886 SRM SCD IQGAP2 LINC00520 MPHOSPH6
HOMER1 ALYREF EPDR1 SLC36A4

Down-regulated or lower (296):
A2M-AS1, ABAT, ADCY10P1, ADM, AGAP11, AGBL2, ALPP, ALS2CL, AMOT, ANG, ANKRD36B, ANXA3, APCDD1, ATL1, ATP1A4, ATP2B4, ATP6V1B1, BAMBI, BCAS1, BIRC3, BMF, BMP2, BPGM, BPIFB1, BST1,
BST2, BTN3A3, C12orf75, C1orf87, CALCOCO1, CBFA2T2, CCDC148, CCDC80, CCDC85A, CCN2, CD109, CD55, CDC42EP3, CDK14, CDK3, CFAP206, CFD, CHKB-CPT1B, CLDN8, CLIC3, CLK1, CLK4, CLTRN, CNGA1, COL18A1,
COL4A4, CPA2, CPAMD8, CRISP3, CTSK, CYB5R2, CYP1A1, CYP2F1, CYP3A5, CYP4B1, CYS1, DAPK1-IT1, DDI1, DHRS2, DLK2, DNAI4, DSG2, EDN1, EFEMP1, EFHC1, EGFEM1P, EGFL6, EMX2, ENPP5, EPS8,
ERP27, EYA2, FGD3, FGF13, FLRT3, FOXA1, FOXO6, FOXQ1, GABRE, GABRP, GKN1, GLIS2, GLRX, GLYCTK-AS1, GOLGA8B, GOLGA8H, GPNMB, GPR34, GPT, GRN, GUSBP15, GUSBP3, H2AC6, H2BC8, HCFC1R1,
HERC5, HERPUD1, HES4, HMCN1, HOXA5, HPGD, ID1, ID2, ID2B, ID3, ID4, IFI44L, IFIT1, IFITM1, IRF9, ITGAV, ITLN1, JAG2, JDP2, KIF28P, KLF3-AS1, KLHL13, KRT15, LAMA5, LAMB3,
LBH, LIMCH1, LINC00525, LINC00537, LMNTD2, LNCAROD, LOC100129406, LOC100131043, LOC100131541, LOC100131564, LOC100131993, LOC100134445, LOC100190986, LOC100272216, LOC100286909, LOC100288152, LOC100506948, LOC100507153, LOC100507557, LOC100509961, LOC100510692, LOC153682, LOC339862, LOC653602, LOC727820,
LOC728061, LRRN1, LY6S-AS1, LY96, LYN, MAB21L3, MAFB, MAN1A1, MAP2, MAP7D2, MATN2, MBOAT1, MDK, MED18, MEIS1, METRNL, MGAM, MIR181A2HG, MIR646HG, MPPED2, MT-CO1, MT1F, MTUS2, MUC15, MUC20,
MYCL, MYL2, MYL9, NANOG, NAP1L5, NBPF15, NDRG1, NEAT1, NEURL1B, NFKBIA, NKX6-2, NOTCH2NLA, NR1D2, NR2F2-AS1, NR3C1, OLFML2A, OLR1, OPTN, OSR2, OVGP1, P2RX7, PALM, PAQR6, PCAT7, PCDHGA4,
PDE8B, PDGFD, PDZK1, PFKFB3, PIGZ, PIK3IP1, PILRB, PLAGL1, PLGLB1, PLSCR4, PNRC1, POGLUT3, POLR2J2, POU6F2-AS2, PP14571, PPM1K, PPP1R3B, PRODH, PRRG4, PTGER4, PTPN14, PWWP3B, PYCARD, RHOU, RNASE4,
ROBO1, RRAGD, RSRP1, SAG, SASH1, SATB1, SCNN1B, SCNN1G, SELENOP, SELENOW, SEMA3E, SERPINB2, SERPINF1, SGSH, SIDT2, SLC16A7, SLC22A5, SLC35A1, SLITRK6, SLX4IP, SNX31, SOS1-IT1, SPATA17, SPOCK1, ST3GAL1,
STARD5, SVOPL, SYNGR3, TAPT1-AS1, TBC1D3H, TCF7L1, TENT5A, TGFBI, TIMP2, TMC4, TMEM52B, TMSB15A, TNFRSF14, TNFSF10, TNFSF15, TOP6BL, TRIM22, TRPC1, TSGA10, TSPAN8, TUBB6, UCP2, UPK1A, UPK1B, UPK2,
USP31, VSIG2, VSIR, VTCN1, WLS, WNT10A, XIST, ZBED2, ZBTB20, ZDHHC8BP, ZFP3, ZNF185, ZNF204P, ZNF404, ZNF431, ZNF432, ZNF610, ZNF763, ZNF818P, ZNF862, ZSCAN26
